Gene set: CPC006 HA1E 6H-akt inhibitor x-24.0
Species: Homo sapiens
Database: Enrichr library LINCS L1000 Chem Pert
Set type: genes differentially expressed after treatment with a drug or compound
Resource: https://clue.io/

Up-regulated or higher (25):
- ALOX5AP (arachidonate 5-lipoxygenase activating protein)
- PTK2B (protein tyrosine kinase 2 beta)
- HNRNPH2 (heterogeneous nuclear ribonucleoprotein H2)
- CREB1 (cAMP responsive element binding protein 1)
- SMC1A (structural maintenance of chromosomes 1A)
- DST (dystonin)
- CCDC144A (coiled-coil domain containing 144A)
- C2orf68 (chromosome 2 open reading frame 68)
- ASPN (asporin)
- HFE (homeostatic iron regulator)
- GNB5 (G protein subunit beta 5)
- KCNK7 (potassium two pore domain channel subfamily K member 7)
- ESR1 (estrogen receptor 1)
- DLEC1 (DLEC1 cilia and flagella associated protein)
- CAPN10 (calpain 10)
- IDS (iduronate 2-sulfatase)
- NOTCH1 (notch receptor 1)
- ADRA1A (adrenoceptor alpha 1A)
- CD320 (CD320 molecule)
- GNA15 (G protein subunit alpha 15)
- CD164 (CD164 molecule)
- CHRDL1 (chordin like 1)
- CCT6A (chaperonin containing TCP1 subunit 6A)
- DTL (denticleless E3 ubiquitin protein ligase adapter)
- HSPA13 (heat shock protein family A (Hsp70) member 13)

Down-regulated or lower (26):
- ARID5B (AT-rich interaction domain 5B)
- ARSD (arylsulfatase D)
- BAP1 (BRCA1 associated deubiquitinase 1)
- C11orf71 (chromosome 11 open reading frame 71)
- CACNG4 (calcium voltage-gated channel auxiliary subunit gamma 4)
- CACNG5 (calcium voltage-gated channel auxiliary subunit gamma 5)
- CCDC59 (coiled-coil domain containing 59)
- CCNC (cyclin C)
- CHD7 (chromodomain helicase DNA binding protein 7)
- CHD8 (chromodomain helicase DNA binding protein 8)
- DKK3 (dickkopf Wnt signaling pathway inhibitor 3)
- EED (embryonic ectoderm development)
- FAM13A (family with sequence similarity 13 member A)
- FGA (fibrinogen alpha chain)
- GM2A (ganglioside GM2 activator)
- HOMER2 (homer scaffold protein 2)
- HSF1 (heat shock transcription factor 1)
- KTN1 (kinectin 1)
- LPGAT1 (lysophosphatidylglycerol acyltransferase 1)
- NALF2 (NALCN channel auxiliary factor 2)
- PRCP (prolylcarboxypeptidase)
- PTPN1 (protein tyrosine phosphatase non-receptor type 1)
- RGS2 (regulator of G protein signaling 2)
- TERF2IP (TERF2 interacting protein)
- URI1 (URI1 prefoldin like chaperone)
- ZNF862 (zinc finger protein 862)
